Organism: Homo sapiens
Source: Enrichr library RNAseq Automatic GEO Signatures Human
Set type: genes differentially expressed between conditions of a GEO RNA-seq study

Up-regulated or higher (250):
PLPPR3, NEURL2, ARFGAP3, SEZ6L2, SACK1G, C1RL, ARSD, KCNH3, MTMR11, ZBED1, CYP1A1, SPOCD1, ZNF157, MKRN2OS, NIBAN1, GLP1R, H1-10, CRACR2B, SCX, AJM1, NALF1, RP11-577H5.5, BASP1, GIPR, PIANP,
KIF13B, CD99P1, CIT, NCMAP, LBX1, LDHD, GALNT10, NRXN2, ARHGAP23, GNG7, EPOR, FRY, P2RX7, PXMP4, SH3PXD2A, HOXD11, FER1L4, ACHE, MMP24OS, AS3MT, CCDC28A, PPL, WIPF1, GLRX, SIM2,
EFHD1, NR5A1, C1QL4, FBN3, C20orf96, MACROH2A2, RHOD, SLC12A6, NME3, MYRF, SMARCA2, LRRC3, FCHO1, NTN3, OSBP2, SLC17A7, CORO2A, EFNB3, MMP15, WBP2, COCH, PRRT3, C14orf132, DGKA, TIMP2,
LTBP4, CALCOCO1, LRRC4B, PLCG2, GRID2IP, SEPTIN4, ENTPD2, KCNMB4, CACNA1G, USP51, PLD3, ARMH4, PLXND1, CIB2, CHST1, LYPD3, TESK2, PNPLA6, HSD17B1, DEPTOR, ACSL3, HAGHL, KIAA0319L, SPAG7, RAC3,
PCCA, SHROOM1, CTSB, HDAC11, IFI27L2, DMD, SPATS2, PIK3C2B, PRPH, SEPTIN5, CACNA1A, DCHS1, CYTH1, AIF1L, SLC18B1, CCDC88B, LRRC32, B3GNT7, SELENOM, TP53INP2, ETHE1, SHANK1, LRP10, FAM53A, PPFIBP2,
TMEM150C, ZDHHC22, CCNA1, DMBX1, PPP2R5D, LMOD1, CNN2P4, BAHCC1, ENTPD8, ZNF280C, ACSF2, ADAMTS9, RASSF2, KLK1, MGST3, NLRP1, NDC80, PIK3CD, NAP1L2, NFATC4, PALM, ADM2, COL1A1, ABCC6P1, GPR27,
BRSK1, MICU1, ZNF783, AK4, PCYOX1L, TMEM59L, KIF5A, MATN3, MSL3B, REEP2, STRA6, FREM2, LRIG1, LRRIQ1, ARX, HS6ST2, PMS2P10, BOK, CRAT, CCDC33, TRIM54, COL6A2, PDLIM2, ADD2, JAK1,
PRXL2A, WDR54, ZBTB22, MYO1D, OARD1, TAB3, RP11-61L23.2, RCN3, TRPC4, CELF5, NOTUM, NPAS1, ANKRD42, SKIDA1, CTH, RBP1, TMSB15A, AK7, PBXIP1, ALPL, UAP1, UBE4B, FOXA3, KCNK6, GLB1L3,
HMG20B, PPP1R12B, CALCR, CES3, ZNF256, ISYNA1, ORAI3, ZFYVE1, ITGB8, ELFN2, LRRC20, LGI2, RPS6KA2, RGS14, GIPC3, CXXC5, AP2B1, MRC2, MXI1, MR1, SEMA3B, NOVA2, ENO2, PCIF1, TMEM54,
LAMC3, SMTNL2, PIK3IP1, ELF1, KIF17, NECAB2, ADGRB2, LOXL2, CBX7, NDE1, ZNF890P, ISLR2, SEMA4G, FADS3, KCTD11, WDTC1, PLEKHA1, KCNQ1, RNF146, HMSD, TLCD2, SIGIRR, PCBP3, AP000304.12, STMN1

Down-regulated or lower (250):
AACSP1 ABCF2 AC016577.1 AC074141.3 ACTL8 ADPRH AK6 ALDH1A2 ANKLE1 APOBEC3C ARHGAP36 ARL2-SNX15 ARPC5L ATAD1 ATP1B3 BHLHE41 BMP2 BPNT2 BRINP3 C13orf42 C1orf174 C1QBP C8orf33 C8orf34 CACNB2
CALHM5 CD55 CDC25A CEACAM1 CENPVL1 CHCHD4 CHFR CHKA CHORDC1 CHST5 CLMP CMKLR2 CNTNAP2 COL14A1 COL19A1 CP CPNE8 CSMD3 CTPS1 CXCL14 CYB5D1 CYYR1 DDR2 DDX56 DESI1
DHX37 DLX6 DNAJA3 DNAJC25 DPH2 EFEMP1 EFS EIF3CL ELAC2 ELAVL2 EN1 ENG ERRFI1 ESRP2 EYA4 FABP5 FABP5P7 FAM124B FAM20A FASTKD2 FHIT FLT1 FOXD4L5 FOXD4L6 FTSJ3
FUT9 FZD10 GATA2 GPATCH4 GRIK2 GRPEL1 GSTT1 GTPBP4 HESX1 HNRNPAB HOXC8 HSPE1 HTR7 IDH3A IDI1 IFI16 IFITM2 IL12RB2 IMP4 IQCB1 IRAG2 IRAK3 ISL2 ITIH2 KCNE2
KCNE3 KCNJ12 KLLN KPNB1 LAMA2 LAYN LIN28A LPAR3 LPL LRR1 LSG1 LTV1 MAF MALRD1 MARS2 ME2 MED8 MGARP MOCS2 MRM2 MRM3 MRPL32 MRPL34 MRPL39 MTRR
MYH3 MYO5C NAA15 NEUROG2 NGDN NIFK NIP7 NIPAL2 NMI NOC3L NOLC1 NOP14 NOP16 NOP2 NRG1 NSUN2 NUCLEOLIN NUDT4 NUP42 ORC5 P2RX5 PAK6 PAPSS2 PAX6 PDGFRA
PDZRN3 PGAM5 PGM5 PGR PINX1 PITHD1 PLAAT5 PLCB4 PLPPR5 PNP POSTN PPIF PRDM6 PRLR PROK2 PROM1 PRPF3 PRPF4 PRRX1 PSMB8 PSMG1 PTDSS1 PTEN PTPN1 PTPN3
PTPRN2 PTRH2 PUS1 PWP2 PXDN RAB35 RBAK RBM22 RCL1 RDH13 RFLNA RHBDL3 RHOU RP11-141O19.1 RP11-15G8.1 RP11-177C12.1 RP11-449H3.3 RPF2 RPL22L1 RPP30 RPS3A RPUSD4 RRP1 RRS1 RYR2
S100A6 SAFB2 SARM1 SATB1 SERP1 SH3BP5 SKA3 SLC17A9 SLC25A17 SLC25A33 SLC25A4 SLC7A3 SNU13 SOCS2 SORD SP8 SRPRB SRXN1 ST8SIA5 STOM TAL1 TCEAL8 TFAP2C TFDP1 TFPI2
THSD7B TIMM17A TMEM35A TPRN TRMT61A TRMT9B UTP14A UTP6 VSNL1 WDR3 WDR5 WDR77 ZIC2 ZIC5 ZNF227 ZNF28 ZNF283 ZNF317 ZNF385D ZNF548 ZNF566 ZNF582 ZNF730 ZNF814 ZNF841

Gene list: Baf Yields Intra-Complex Lethalities GSE108388 3
Study: GSE108388
